Organism: Homo sapiens
Source: Enrichr library LINCS L1000 Chem Pert
Set type: genes differentially expressed after treatment with a drug or compound
Resource: https://clue.io/

Up-regulated or higher (12):
- ABCA1 (ATP binding cassette subfamily A member 1)
- AMZ2 (archaelysin family metallopeptidase 2)
- C6orf62 (chromosome 6 open reading frame 62)
- DCAF8 (DDB1 and CUL4 associated factor 8)
- DSP (desmoplakin)
- ELK4 (ETS transcription factor ELK4)
- FAIM (Fas apoptotic inhibitory molecule)
- LIMCH1 (LIM and calponin homology domains 1)
- PLSCR4 (phospholipid scramblase 4)
- PLXNA1 (plexin A1)
- PTK2B (protein tyrosine kinase 2 beta)
- SMNDC1 (survival motor neuron domain containing 1)

Down-regulated or lower (8):
- APEH (acylaminoacyl-peptide hydrolase)
- APOC1 (apolipoprotein C1)
- AURKA (aurora kinase A)
- CDC14B (cell division cycle 14B)
- ENPP1 (ectonucleotide pyrophosphatase/phosphodiesterase 1)
- FLJ11292
- NOX5 (NADPH oxidase 5)
- PSMC6 (proteasome 26S subunit, ATPase 6)

Gene set: CPC012 HT29 6H-15-delta prostaglandin j2-10.0
